Ibrutinib Yap1 Reverses Brafi GSE145990 2
Homo sapiens, Enrichr library RNAseq Automatic GEO Signatures Human

Study: GSE145990
Set type: genes differentially expressed between conditions of a GEO RNA-seq study

Up-regulated or higher (250):
ABCA7, ABCB5, ABHD4, ABLIM1, AC096949.1, ACKR3, ADAM12, ADAMTS13, ADAMTS5, ADHFE1, ADORA2A, AEBP1, AJM1, AKAP13, AL589743.1, ALDH3B1, ALDH8A1, ALPP, AP1G2, ARHGAP17, ARHGAP28, ARHGEF17, ARID5B, ARMC9, ARSD,
ATOH8, ATP6V0A1, ATXN1, B3GALT2, BAMBI, BCAM, C1orf115, C1orf198, CACFD1, CALCOCO1, CASKIN2, CASTOR3P, CAV1, CCDC85C, CD24, CDK18, CELSR2, CEMIP2, CITED2, CLCNKA, CLIP3, COL3A1, COL5A1, COL5A2, COLGALT2,
CPT1A, CPZ, CREB3L1, CRIP2, CRTC1, CSDC2, CSPG4, CXADR, CXADRP2, DAB2, DAG1, DAPK1, DIO2, DMPK, DNAJC15, DNM3, DUXAP9, EDIL3, EDN2, EHD2, ELAVL2, ENAH, EPHA5, EPHX1, ERC1,
F2RL2, FAT4, FER1L4, FGFR2, FHDC1, FLNB, FOXB1, FOXO6, FSCN2, FSTL1, G6PD, GASK1B, GCC2, GFRA1, GLIS2, GPC1, GPER1, GRAMD2B, GUCY1A2, H2BC5, H3C10, HHIPL2, HLX, HSF4, ID3,
IDUA, IRS2, JARID2, KCTD12, KCTD20, KDM6B, KIAA0930, KIFC2, LAMA5, LAMB2, LDB3, LIMCH1, LIMS2, LLGL2, LMNTD2, LMOD1, LPIN3, LRP1, LRRC7, MAP1A, MAPKBP1, MATN2, MBNL2, ME1, MEF2C,
MFAP4, MIB1, MIR1915HG, MMP23B, MRAS, MRTFA, MTARC1, MTSS2, MUC1, MXRA8, MYL9, MYO15B, MYO18A, MYO5C, NBEAL2, NCOA2, NECTIN2, NEO1, NFYB, NHSL3, NIBAN1, NISCH, NPY4R2, NR3C1, NSG1,
NXPE3, OBSL1, PAPLN, PCDH10, PCMTD2, PDE1C, PDGFRB, PDLIM1, PGGHG, PGRMC2, PIEZO2, PIR, PKD1L1, PKD2, PKP2, PLEKHA6, PLPPR3, PLXNA2, PLXNA3, PLXNB2, PNMA2, POLM, POSTN, PPP1R3C, PRICKLE1,
PRICKLE2, PRKCA, PRRT2, PRSS23, PTCH1, PTCH2, PTPRG, QKI, RBM47, RDX, RHOBTB3, ROBO1, SDC2, SEMA3C, SEMA3D, SEMA3E, SETBP1, SHISA4, SHOC1, SIDT2, SIK2, SIX5, SLC16A8, SLC29A4, SLC5A3,
SLC7A4, SLIT3, SMARCD3, SNCA, SOCS1, SP3P, SPEG, SPTBN5, SSBP2, SSC5D, ST8SIA6, STARD5, STING1, SYNC, SYNPO, SYTL1, TENM3, TET2, THBS3, TIAM2, TLCD2, TLE4, TLL1, TMEM63A, TNS2,
TNS3, TRIM16, TRIM16L, TRO, TRPC4, TTLL3, TXNRD1, UBXN2B, UGCG, ULK1, UPK3B, VIT, VSTM2L, WFS1, WHRN, WNT5A, YPEL4, ZBED3, ZBTB20, ZMYM3, ZNF117, ZNF219, ZNF503, ZNF608, ZSCAN31

Down-regulated or lower (250):
AATF, ABCG2, ABLIM3, ABTB2, AC012512.1, ACOT7, ACOX2, ACP7, ADAMTS6, ADCY3, ADTRP, AFAP1L1, AKAP12, ALDH1A3, AMIGO2, AOX1, ARFRP1, ARL4C, ARPC5L, ASPH, ATOX1, B4GALT2, BAIAP2L1, BCAR3, BCL2,
BICD1, BMPER, C11orf24, C1QBP, C6orf141, CCND1, CCNE1, CD22, CD44, CDCP1, CENPV, CHCHD3, CHCHD4, CLMP, CLTB, COL16A1, COTL1, CTDSPL, CYP1A1, DAP, DCBLD2, DMBT1, DNER, DPF3, DPP9,
DUS4L, DUSP4, DUSP7, ECE2, EIF3I, EIF4A1, EIF4EBP1, ELOVL1, EMG1, EMP1, ENOPH1, ENTR1, EPHB2, ETV1, ETV4, ETV5, FAM20C, FAM86DP, FOXD1, FOXF1, FTSJ1, FXYD5, GADD45A, GEM, GFPT2,
GLRX3, GLUD1, GMPS, GPAT3, GPR3, GTF2F2, HHAT, HMGA1, HPCAL1, IER2, IER3, IL11, IMP4, INHBB, IPO5, ITGA3, ITGA6, ITGB5, ITPR3, ITPRID2, ITPRIPL1, JPH1, KCNG1, KIAA1755, KLF6,
KRT18, LAMA1, LETM2, LHFPL2, LIF, LPAR3, LRP8, LY6K, LYPLA1, MAFF, MAMLD1, MDGA1, MEAK7, MGLL, MIMS1, MLPH, MOK, MPP4, MRPL12, MRPL15, MSANTD3, MT1X, MT2A, MTAP, MYEOV,
MYH16, MYO7B, NAA10, NBPF15, NET1, NFE2L3, NIBAN2, NKX3-1, NOG, NOP16, NPAS2, NPM3, NT5E, NTM, OLIG2, OSBPL6, PA2G4, PAK1IP1, PAPPA, PFDN2, PHB2, PHC2, PHF10, PHF5A, PHLDA1,
PHLDA2, PITX1, PLAU, PLAUR, PLK3, PLOD3, PMEPA1, PNP, PODXL, POLR3G, PPA1, PPP1R1C, PRMT2IP, PRNP, PRSS12, PRSS22, PSMD2, PSMG1, PTPRF, PTX3, QSOX1, RABEPK, RANBP1, RAP1GAP2, RND3,
RPL13AP20, RPL21, RPL24, RPL38, RPL9, RPS29, RRP9, RUNX2, S100A16, SACK1G, SAT1, SBDS, SCG2, SDC1, SEMA7A, SERPINE1, SFN, SFRP1, SH2B3, SH2D5, SH3KBP1, SH3TC2, SLBP, SLC19A1, SLC20A1,
SLC25A37, SLC29A1, SLC35F2, SLC43A3, SNAI2, SNRPD1, SOAT1, SORD, SPHK1, SPRED1, SPRED2, SPRY2, SPRY4, SRM, SSR3, STAMBPL1, STC1, STC2, SYTL2, TAP2, TBX3, TFAP2C, TFAP4, TFPI2, TGFBI,
TGM2, THBD, THSD4, TMEM158, TMEM200A, TMEM97, TNFAIP2, TRIM55, TSPAN14, TTL, TXNL4A, UAP1, UBASH3B, UBL4A, UPP1, UTP18, VAV2, VDAC1, VDR, VEGFA, VGF, VIPR1, XDH, ZNF598, ZNF697
